tanespimycin-1166
Homo sapiens, Harmonizome dataset CMAP Signatures of Differentially Expressed Genes for Small Molecules

Set type: small molecule perturbation
Association: gene-small molecule associations by differential expression of gene following small molecule perturbation
Measurement: gene expression by microarray

Increased expression (100):
ABHD3, ACOX1, AHSA1, ALS2CL, ANXA6, AP1G2, APP, AQP9, AREG, ATF6B, ATP5F1C, ATRX, BAG3, BST2, CAP2, CASP1, CASP4, CEP295, CHORDC1, CLN3, COL4A2, CPTP, CREM, DNAJA1, DNAJA4,
DNAJB1, DNAJB4, DUSP4, ENGASE, EPHX1, EXTL3, FAM13A, FAS, FCAR, FCHO1, FKBP4, FLRT2, FNTB, GK3, GRAMD1B, H2AC11, HIBCH, HNRNPD, HSP90AA1, HSP90AB1, HSPA2, HSPA4L, HSPA6, HSPA8, HSPB1,
HSPH1, ICOSLG, IDS, IL10RA, JAG1, KANSL1L, KCNK10, KIAA0753, KYNU, LILRA2, LILRB3, MBNL2, MBOAT7, MOB3B, MS4A6A, MT1F, MTHFR, NDE1, NIPAL3, NR4A1, NR4A2, NR4A3, P4HA2, PAFAH2, PCBD1,
PDE4B, PGAP1, PIN4, PLCD1, PLOD1, PMP22, PPID, PPM1A, PRKACB, PRKAG2, RBFOX2, SGPL1, SGSM2, SH3BP5, SKI, SLC1A7, SNAP23, ST13, ST3GAL5, STIP1, SULT1A2, THBS1, TK2, TLR8, ZSCAN26

Decreased expression (99):
NXT1, PCYT2, TMA16, USP5, CSTF3, P2RY6, MACIR, TCTA, SLC5A6, DPAGT1, TNF, HDAC5, CUTC, HOMER1, DNAAF2, TUBA3C, WDR3, METTL1, CCDC86, STRA13, PTDSS2, MAFG, ENDOG, DLEU1, FHOD1,
ZDHHC18, ENTR1, NRGN, CCDC88C, ERN2, TCFL5, ZBED1, HAGH, CAPN15, PUS1, KRI1, CGREF1, BHLHE41, RAC3, ADRB2, ZNF593, FANCE, CLTCL1, USP36, DFFB, RNF144A, SND1-IT1, BPNT2, SLC39A4, TBL3,
PPP1R14B, DCTPP1, SURF2, NDUFAF7, NR1D2, RRP9, ZNF248, TERT, PRAF2, KPTN, ZDHHC11, NOL6, TASP1, TSSC4, PTGER2, ADAM23, PCF11, METTL8, KDM5C, TWNK, C1orf35, SLC9A8, RRS1, ECI1, HRAS,
LTB, MCM3AP-AS1, COA7, SIPA1, NACC2, SLC25A15, NUP42, MTERF4, MYC, SLC39A14, ZNF557, MOGS, PELP1, CHAC1, PUS7, MICA, CCNJ, MRPL24, TSLIG3A, CRIP1, SLC25A17, DPH2, MID1IP1, CHST12
